# neomycin

Organism: Homo sapiens
Source: DSigDB
Evidence: expression signature from Connectivity Map microarrays

Down in PC3 cells (1):
- RAD23B (RAD23 nucleotide excision repair protein B)
